CPC008 VCAP 6H-ncgc00165199-01-10.0
Homo sapiens, Enrichr library LINCS L1000 Chem Pert

Set type: genes differentially expressed after treatment with a drug or compound
Resource: https://clue.io/

Up-regulated or higher (125):
AASS, ACAA2, ACKR4, AHCYL2, AIRIM, AK2, ALAS1, ALDOB, AMDHD2, ANGEL2, ANKRA2, AP1S1, AP1S2, APBB2, APLNR, APLP1, APOC4, APOE, APPBP2, ARID1A, ASGR2, ASH1L, AURKA, AVL9, BAX,
BCL7C, BEST2, BHMT2, BMP3, BRCA2, C11orf71, C1orf116, C1QA, C1QB, CAPZA2, CAV1, CCND2, CD2BP2, CD8B, CELSR3, CEP104, CEP85, CHMP6, COL18A1, COPZ1, CRIM1, CTAGE11P, DCHS2, DCLK1, DDX28,
DENND5B, DHRS12, DKK3, DLGAP4, DNAH6, DSN1, DYRK2, EI24, EIF2B3, EIF2D, EIF4EBP2, ELK1, EPS8L1, EZH1, FBXL12, GHR, GLI2, GNAI3, GNAQ, GOLGA1, GYPA, H2BC4, HES1, HEXIM1, HIF3A,
HLA-DMA, HNF4G, HSPH1, IGHM, IKBKE, IREB2, ITCH, JAM2, KIF15, LAMA3, LAP3, LIG3, LINC01565, MAP3K4, NABP1, NFIB, NOTCH1, NOX1, NOX4, NPHP4, NRF1, OTUB1, P4HTM, PDIA6, PHGDH,
PLPBP, PNP, PRKCQ, PROM1, RAB3GAP2, RASA1, RASL12, RFC5, SKP1, SMYD3, SORBS3, SPAG7, SZRD1, TAF1A, TAF6, TANC2, TAX1BP1, TCP11L1, TEDC2, THAP12, TMEM156, WASHC3, ZNF586, ZNF862, ZNF91

Down-regulated or lower (80):
FERMT2 GPR161 CLINT1 GNG11 HLA-DRA APOBEC3G ASPN TRAPPC6A HBB MRPL19 ENC1 CISD1 MACF1 CDV3 ARL4A HNRNPH2 CHRNA4 GNPDA1 VPS72 CLIC3 RAB21 ATP2A3 BCLAF1 SHB SMNDC1
NPR2 BEGAIN PIGB LPGAT1 HILPDA GGA1 CNDP2 TACC2 CRYZ AKR7A3 MTCL1 CD74 CASP1 EPS8L2 RBM6 COMMD9 CTTN CLEC7A NUP210 ELAVL2 ADK AOX1 CALU EIF5A ZNF451
ARPC5 AURKA NUP133 CENPM CALM1 ABHD4 BBIP1 BLK PCM1 ACHE NIPSNAP1 UBE3C CTF1 CASP3 FBXO11 COPB2 EPRS1 DIMT1 ARHGAP33 PLEKHH3 RFX5 ALDH6A1 CYP2A7P1 DMAC2L CROCC
STXBP1 AKT1 PROS1 MAP1LC3B DPP6
